Gene list: Metaxalone
Species: Homo sapiens
Database: Enrichr library LINCS L1000 Chem Pert Consensus Sigs
Set type: genes differentially expressed after treatment with a drug or compound
Resource: https://maayanlab.cloud/sigcom-lincs/#/Download

Up-regulated or higher (246):
KRT6A, MYO1B, KLHL21, HOXC6, BCHE, CD1E, HLA-DQA1, AKAP1, ATP1B1, PARM1, PPP1R1A, NRN1, PIP5K1B, GGA2, NDN, PMEPA1, GINS1, UBE2G2, CA4, BMP2, CSGALNACT1, CSTB, PLP1, CAV1, HOPX,
MPO, SYT1, NFATC3, NME4, CYP26B1, NRIP3, PPP1R3C, VAMP1, BLMH, HNRNPM, MYH10, COX17, AKIRIN1, KLHL9, CA12, TCP1, CPT1A, SLC1A1, SET, AHCY, IL2RG, RPL13A, TIMM13, CALML3, QDPR,
GNAQ, CAPRIN1, RPA2, TTC17, AKAP12, ARL6IP1, FASN, SRSF6, RAB3B, G3BP1, SPINK5, POGLUT1, NR0B1, NDUFA7, ITPR1, STOM, ESRP1, ANO3, POSTN, SLC27A3, ST13, LTB, TMEM230, NUDT11, GNA14,
SPRR1B, PTHLH, SIRPA, RMND5A, SCAF4, GPI, SLC16A1, B3GNT2, SERPINB9, RETREG1, EIF5A, CHST1, ENTPD6, MAVS, CEACAM5, PPID, TUBB2A, AHCYL2, LY6D, UGT2B17, TSPAN7, NELL2, EIF1AY, CDH1, ITGA8,
POPDC3, POLR2I, PLEKHJ1, GRWD1, IVL, PRODH, STEAP1, KLF6, NKX2-1, NELL1, BAHCC1, RHCG, NPEPL1, AMD1, CEACAM6, TENT5A, NANOG, MYBPC1, CCT3, ALDH5A1, DSTN, LAMP5, BEX1, TTLL12, FOXG1,
DCXR, NUP85, DNTT, EREG, OLFM1, LMO3, MLXIP, STEAP1B, CTBP2, CHRDL1, CA2, CACNA2D2, GSTA4, TDRD12, TFCP2, BNC2, PON2, RAB25, SMARCD2, FBXO11, SFTPA2, CD9, LETM1, TOR1A, GALNT11,
KCNS3, NUDT9, MGST3, EPHA4, PKP1, WIPF2, PSD3, MAFG, GNA11, INSR, COXFA4L2, RAB38, HPGD, AQP8, DAPK1, PLN, NDUFB4, ADGRG2, PCYOX1, PPP3CA, NVL, NPIPB3, PRRG4, ZNF395, UCHL1,
C1QBP, PFKL, SPRR3, TCTA, NOTCH3, CLCA4, KRT81, PSMD11, OFD1, SMARCC1, BPHL, AEBP1, OAT, GSTZ1, EDF1, LARGE1, MS4A1, TFF3, LIG1, CXCL9, AGPAT5, GPRC5A, EZR, AUTS2, MALL,
PTPN13, MS4A12, DCLK1, SERPINB2, MFAP2, YWHAH, SRC, LRRFIP1, HOXB7, RNF125, SRSF1, SELENOW, FERMT1, TMEM164, FASTKD5, KLF7, PLS3, MN1, SRPX, RAD23B, ENPP2, CRIP1, TCL1B, CTNND1, MPHOSPH8,
ISOC1, JAG1, CD52, RRS1, DLD, CAV2, CD99, FABP5, ARMCX2, GPNMB, GUCY1A1, GSPT2, FAM117A, LEFTY1, POU5F1B, AKR1B10, RHOB, ARHGAP32, ECPAS, CD59, NPY1R

Down-regulated or lower (250):
NEU1, KRT17, DEFB1, APOB, SLC38A1, CLGN, MSR1, SERPINA1, HBB, MANSC1, DHRS2, BBOX1, KCTD12, ANXA3, PRKCA, SUPV3L1, IL10RA, MOSPD1, PRKCI, PTX3, PPL, PDLIM4, CLDN3, OXTR, CSNK2B,
PLK2, OSBPL10, LXN, IL1R1, FOXF1, DDIT3, C5AR1, LGALS1, ST6GALNAC5, RGCC, TGM2, TPPP3, WSB1, PHLDA2, TF, ZEB1, CRISP3, LCN2, C3AR1, FNDC3A, SLPI, CX3CR1, PLA2G2A, SMARCD3, HBD,
CLU, FOLR1, CHL1, RTN2, CTSL, CXCL1, BASP1, DDIT4, SCARB2, SPRY1, HERPUD1, PLAT, GRIA2, EPYC, ENOPH1, TIMM9, TFPI, MAPKAPK5, ADAM9, PTCH1, SEC24A, SCRG1, LEF1, DCN, RELN,
FCGR2A, S100A2, SCGB2A2, CLIC5, CUTA, CD55, NINJ1, SELENOF, PCNA, OXR1, DNAJB2, C4BPB, ASS1, TNFSF10, CFB, CXCL8, TGFBR2, SSR4, NPTX2, PERP, KLK11, LRRC8D, S100P, KCTD14, ARHGEF3,
LYPD1, TNFRSF10B, PKM, PAEP, CLDN10, CHD7, MBOAT7, PDGFRA, ZNF586, GRAMD2B, DDAH1, IFIT1, AQP3, PRKAA1, SPATS2L, DAB2, MAGEA3, FPR1, L1CAM, NSDHL, CAVIN3, S100A12, VNN2, FTH1, FZD6,
ALOX5, CSRP2, LGALS3, TMED5, IFI6, GC, TMEM267, CCNA1, CCN1, RGS1, ATF5, PHYH, RIN2, RAB5A, VCAN, SRGN, S100A9, KLK10, PHLDA1, VNN1, CTBS, FCGR3B, PDZD2, TYMS, HSPA6,
DAP, OLR1, MSLN, LIF, CDKN1B, MYOF, XBP1, TMT1A, NNMT, PLLP, SERPINA3, TM4SF1, HMOX1, PLPPR4, NOAZFP, SAMSN1, CST1, MS4A4A, LGR5, IGFBP1, MUC5B, SPON1, LMO4, MUC16, MCUR1,
EGFL6, OSMR, NINJ2, CEMIP, GBP2, ANPEP, OLFM4, UGT2B28, RTP4, TGFBI, THAP11, MYL12B, MARCKS, SUB1, VPS28, CP, AGR2, UTP14A, KRT23, ARHGAP5, RARRES1, PLBD1, HP, ATP9A, LIMCH1,
IL15, KDELR3, TBC1D31, MMP19, PDGFC, CD86, GALNT6, GNAS, KRT7, IFI44, UCP2, HMGCS2, DOK5, HIGD1A, C3, FUT8, S100A8, CYP1B1, PDE4A, KLK6, IL20RA, PHC2, AOX1, DPYD, DNAJC6,
SOX9, PTBP2, TRIM29, GTF2B, CD14, PDLIM1, C1R, GNA15, ASNS, EVI2A, ALB, BHLHE41, TRPS1, IL17RB, CHI3L1, DRAM1, ACSL1, CDR2L, IL6ST, MEIS1, NR2F1, PLEKHB1, PPIC, ATF3, REEP5
